# SARS-BatSRBD_84Hour_23935999_GSE47961

Organism: Homo sapiens
Source: Harmonizome dataset GEO Signatures of Differentially Expressed Genes for Viral Infections
Set type: virus perturbation
Association: gene-virus associations by differential expression of gene following viral infection
Measurement: gene expression by microarray

Increased expression (300):
TDRD7, SLFN12, NUDCD1, SBDS, EIF2AK2, SP110, DHX58, PARP12, RSAD2, IFI35, ZFP36, ABAT, LAMP3, ISG20, MX1, GNL3, MX2, CARD17P, BIRC3, IFI44, IFI44L, ATL3, RNF141, NOD2, PLSCR1,
FZD8, SLC11A2, LAP3, STX11, GBP4, TRAPPC4, IFITM1, IFI16, ARID5B, CXCL1, H2AC20, SERPINB8, DUSP1, H3C15, PCGF5, TBC1D3P2, SCO2, SRD5A1, LMO2, IFIT5, SAMD9L, BTN3A2, LAG3, C1R, PNPT1,
CLCF1, RTP4, IER3IP1, UGT2B10, NMI, HCAR3, FOS, MEF2D, GPCPD1, ABT1, TENT5A, SCLT1, SAMD9, ESRP1, H3C2, RIGI, DTX3L, TLR3, POLR3C, FBXW7, STARD4, IFIT1, PIM3, TAP1, MYD88,
PHF11, PBRM1, TRIM69, COPG2, IFI27L1, PAIP1, BTN3A3, CHURC1, OCA2, FSAF1, GBP1, FAM76B, XAF1, ISG15, PBX2, USP30-AS1, BTBD10, TOR1B, ACAT2, IER2, SECTM1, TMEM140, ZNF649, C6orf62, GPD2,
GNL2, POGLUT2, HES1, C4orf33, PARP14, CXCL2, KYNU, LTV1, KCNS3, MTF2, S100P, GBP5, PTP4A1, IFITM3, USP18, SERPINB1, UBE2L6, EAF2, BLZF1, DDX60L, SNX6, GTPBP1, PTP4A2, PAK1IP1, CYP51A1,
MAP2K6, MAGT1, MICB, IFI6, CKS1B, TNFSF13B, KMO, PAM16, MIER1, CASP1, APOBEC3A, NUP88, PSME2, RBM3, ADAR, AHCYL2, MVD, CXCL3, ACE2, LIPA, H2AC21, ASH1L-AS1, METTL5, EMC9, PHACTR3,
SPCS3, SOX21, CASP5, CD68, TTC39B, IRF9, OAS3, LOC100132240, JUNB, IFITM2, UCHL3, SNRPF, TAOK3, PTPRH, TYMP, PSMA4, OASL, LOC389705, IFIH1, TLR2, SMAD1, DCAF11, RAB5A, UBC, PSMA6,
PPP1R8, DUSP12, PER2, GIN1, GOLT1B, SPDEF, CREB3L4, CLIC4, XRN1, NOPCHAP1, CATSPERB, OAS2, SCAMP5, USP41P, RAD18, KLF16, DUOX2, PSMB9, STRN3, ZC3H12C, PARP9, STAT2, SMAD5, FOSB, NFKB2,
PSME1, TMUB2, CD274, EXOSC7, ISY1, YRDC, CINP, NHLRC3, POMP, GNE, GRAMD1B, BTC, MIER3, CFB, GPR87, UNC93B1, FAAH2, AZI2, PIGL, GTPBP4, PLIN5, POGLUT1, ZBTB35, TSPAN31, TRIM34,
GLRX3, UBE2D1, SLC16A14, KCTD9, VMP1, MPDU1, CCDC25, APTX, LY6D, SPINK5, RPS2, POU5F1P4, WDR5, GSKIP, PLAAT2, CLDN10, EEF1A1, SAMD8, CHMP5, LMAN1, CTSS, NAMPT, SSR3, MUC5B, DUSP16,
HMGCS1, PSMA2, DDB2, SHFL, CCNJ, TNFAIP2, REC8, RPP40, WDR43, HSPA13, LYPLAL1, MIR29B2CHG, POLR3D, BATF2, GTPBP10, HLA-DMB, GBP3, TAS2R5, VIPAS39, TPI1, HTR2B, EIF2S1, GLRX, SAR1A, CCDC71L,
TMEM65, AOX1, HLA-DQA2, UBQLNL, EXOSC8, IFI27, DUSP4, ANAPC10, RNF139, STAT1, TRIM22, PPIL1, UBE2Z, IFIT3, HLA-B, PRKAG1, NCOA7, SERPINB9, ETV7, C1orf74, ZNF780B, MED6, RSL24D1, GADD45B, AMD1

Decreased expression (300):
VDAC2, UBQLN1, KCMF1, GTF2I, FAM114A1, DSTN, WDR7, ATP6V1H, ARHGEF10, ALDH2, BHLHE41, LDLRAP1, UQCRFS1, CLN8, RBIS, TMOD3, SCAMP4, MXD4, RAB4A, GOLGA2, ATG4B, NLN, NFIB, C3orf18, KLHL24,
NAA40, MAPKAPK2, ZBTB10, ZFC3H1, USP3, SRGAP2, DDI2, COPA, LIAS, CYB561, KIAA1191, KIFBP, SEC24C, ADGRA3, NBPF3, ST6GALNAC4, SERINC5, PRPF4, ARB2A, RAPGEF1, NISCH, VPS4B, PLXNB1, ROCK1, KAZN,
DHCR24, LOC100288893, DKFZP564C152, RYBP, SLC12A7, NHERF1, ANKRD27, DTX2, MTHFR, NCOR1, HNRNPD, PTPN11, PEPD, PPP6C, RALGAPA2, VCL, SLC44A2, DTYMK, PPM1H, EXOC3, ANTXR1, CHP1, GALNT11, AKAP8, ZNF445,
HEXIM1, ZNF500, PNRC1, FMR1, HMOX2, RHOQ, FAHD1, FGD5-AS1, ADGRB2, HSD11B1L, RIMBP3, PPP1R12A, ATP2A2, ARLN, C1orf198, NSUN5, DNAAF5, MYO5C, RPS27A, CERS6, REPIN1, LY75, SLC25A3, VPS37C, TWSG1,
NCBP2, BPTF, MOSPD3, SND1, LOC399491, LINC00115, ALKBH5, BCAR1, WSB2, APMAP, ECI1, VPS26B, KHDRBS1, SWAP70, CXXC5, SYNJ2, CACUL1, FBXW4P1, NUFIP2, LOC202025, ATP2C2, IGIP, USP31, MED17, GALNT6,
POTEM, TMT1A, FNBP1, MARCHF6, RRAGD, GOLGA8T, GAPVD1, GNAS, KDSR, SCRN1, SDHA, MBTPS1, PRKY, GIGYF2, ACO1, KIF3B, C1RL, TASOR2, LOC220729, CDC14C, PRR5L, CD81, CDS1, FMN1, MATN4,
PTPN3, SRSF8, DLST, FNIP1, NDUFAF8, AGL, MLYCD, PYCR2, FBXO2, SLC26A1, PCM1, EIF4EBP2, AK8, ARL16, KLHDC10, CHMP4B, BTBD7, MAP3K11, TMEM33, RPL23, NUDT4, TIGD1, CEP19, PBX1, NEIL1,
LOC100289230, GCLM, MET, DNASE2, CENPS, UBE3B, DNAAF3, WAPL, NEDD4L, DIDO1, STOX2, WWP2, ZNHIT6, UBAC1, RPL19, CLU, ZBTB33, SEL1L3, PRKAB2, INTS15, MAP3K3, TOB2, ATP8B1, WASHC2C, CYP4V2,
PABPN1, SULT1A4, PRSS12, TAF15, MKRN2, LIMS1, ARFGEF3, MAB21L4, CUL7, ESRRA, SRRM1, LRP10, UBE2J2, UBE2E3, PLEKHA8, LRSAM1, SSBP3, BTF3, MGC27345, ACOX3, ATG2B, PPP3CB, WDR26, CABIN1, TRIM8,
DALRD3, SGTB, TP53AIP1, CDC42BPA, PLEKHS1, COQ9, ARF1, NEK9, ARL17B, LZTR1, LIAT1, GNPTAB, SLCO2A1, MAEA, RP9, FAM219B, PHKA2, SNX29, AGBL5, PMPCA, TRIM56, ZBED1, RTL8A, PARVA, HPS1,
PCYOX1, GGT6, STRBP, DYNC1LI2, MOSMO, ZNF234, LOC730183, SETD6, CSRP1, ABCB10, SLC35E3, RAD21, CFAP74, TPRG1L, STARD7, PIAS3, BRCA1, ASXL2, CDK11B, UQCRB, SOBP, IGF2R, MIMS2, DAGLB, PFKM,
CHD6, FBXO42, CGN, TAB3, ZXDC, RNF123, TATDN2, CHD7, EPCAM, RNF130, CA13, TRAPPC2, SRSF1, TRAF3IP2, RPS6KA1, LPP, RAB6A, C1orf216, MBP, ST6GALNAC6, CEP104, KANSL1, CDH1, TOMM40L, JAZF1

Study: GSE47961
Link: http://www.ncbi.nlm.nih.gov/geo/query/acc.cgi?acc=GSE47961
